Set: CRCGN016_MCF10A.WT.HP_24H:I08
Species: Homo sapiens
Database: Harmonizome dataset Carcinogenome Chemical Perturbation Carcinogenicity Signatures
Description: sulfafurazole 33.66 um perturbation at 24 h in MCF10A.WT.HP (Carcinogenome)
Set type: small molecule perturbation
Association: gene-small molecule perturbation associations by differential expression of gene following small molecule perturbation
Measurement: gene expression by L1000 assay

Increased expression (21):
- ABHD4 (abhydrolase domain containing 4, N-acyl phospholipase B)
- MAMLD1 (mastermind like domain containing 1)
- ADO (2-aminoethanethiol dioxygenase)
- EPHB2 (EPH receptor B2)
- NFIL3 (nuclear factor, interleukin 3 regulated)
- COMP (cartilage oligomeric matrix protein)
- GNAI1 (G protein subunit alpha i1)
- DYRK3 (dual specificity tyrosine phosphorylation regulated kinase 3)
- NRBF2 (nuclear receptor binding factor 2)
- MTM1 (myotubularin 1)
- PLSCR3 (phospholipid scramblase 3)
- SPDL1 (spindle apparatus coiled-coil protein 1)
- CDH2 (cadherin 2)
- AGR2 (anterior gradient 2, protein disulphide isomerase family member)
- SESN1 (sestrin 1)
- SATB1 (SATB homeobox 1)
- STXBP1 (syntaxin binding protein 1)
- MAPKAPK5 (MAPK activated protein kinase 5)
- ABTB2 (ankyrin repeat and BTB domain containing 2)
- CSF2 (colony stimulating factor 2)
- ANKFY1 (ankyrin repeat and FYVE domain containing 1)

Decreased expression (18):
- MAPK13 (mitogen-activated protein kinase 13)
- ACOT9 (acyl-CoA thioesterase 9)
- ADH5 (alcohol dehydrogenase 5 (class III), chi polypeptide)
- GDF15 (growth differentiation factor 15)
- ARPP19 (cAMP regulated phosphoprotein 19)
- KRT14 (keratin 14)
- RPA3 (replication protein A3)
- LOC127933115 (uncharacterized LOC127933115)
- S100A8 (S100 calcium binding protein A8)
- HPCA (hippocalcin)
- MUTYH (mutY DNA glycosylase)
- TGFB1I1 (transforming growth factor beta 1 induced transcript 1)
- AP3S1 (adaptor related protein complex 3 subunit sigma 1)
- CXCL14 (C-X-C motif chemokine ligand 14)
- EREG (epiregulin)
- PHYHIP (phytanoyl-CoA 2-hydroxylase interacting protein)
- CCNH (cyclin H)
- B4GALT2 (beta-1,4-galactosyltransferase 2)
